Up-regulated Insoluble Proteins In Hippocampus Of 12 Wk R6/2 Mice PXD004973
Homo sapiens, Enrichr library HDSigDB Human 2021

Set type: gene signatures collected for Huntington's disease research
Resource: https://www.hdinhd.org/

Genes (111):
ACO2, ADCY9, AGAP2, ALB, AP1M1, AP1M2, AP2S1, APEX1, API5, ARGLU1, ARHGAP44, ARVCF, ATP1A3, ATP1B1, ATP4A, ATP5F1A, ATP6V1A, ATP6V1B2, BASP1, BEGAIN, BRSK1, CACNG8, CAMSAP3, CCT4, CENPV,
CHD2, CIT, CLTC, DACT3, DES, DNM1, EEF1D, EEF2, EIF4G1, EIF4G3, EPRS1, ERC2, GAPVD1, GNL1, GPD1, GPI, GPRASP1, HERC2, HSPA8, INPP5J, KIF3B, KIFC3, LAMA2, LAMB2, MACF1,
MAP2K4, MAP6, MAP7D2, MARS1, MDH1, MDH2, MTCH1, MX1, MX2, NPM1, NSF, NUMA1, OPA1, OSBP, PABPC1, PABPC1L, PABPC3, PABPC5, PGK1, PGK2, PHIP, PPP3CA, PRRC2A, PYGB, RAC1,
ROCK2, RPL10A, RPL23A, RPL26, RPL26L1, RPL5, RPS14, RPS18, RPS27A, RPS3, SCAMP1, SEPTIN2, SHANK3, SLC4A4, SMARCC2, SNRPD2, SPEG, SPTBN4, SRCIN1, SRGAP3, STUM, SYP, TANC1, TAOK1, TAOK3,
TLN2, TLR8, TRA2A, UBA52, UBB, UBC, VDAC3, VIM, VPS26B, WDR7, ZNF827
